Organism: Mus musculus (genes given as human orthologs)
Source: ChEA3 benchmark signatures
Content: genes that go down after a single transcription factor is knocked out, knocked down or overexpressed (GEO study)

Genes (318):
FKBP3, ACTA1, ENTPD4, RPL11, LMOD2, JUP, MARCKS, LAMB2, ARL6IP5, PRDX2, LUM, SMYD2, FAU, COL4A2, CDH2, HECTD1, ATP5PF, GRSF1, FSD2, NOP10, KLHL9, MRPL55, ATF1, RPL38, SNRPE,
RPL18, NDUFS3, EEF1A1, IVNS1ABP, EIF5A, MSN, COL15A1, RPL28, RPS20, CORO6, PDK2, PTGES3, LGALS1, SERF2, STK25, VDAC3, PTGDS, HMGN1, POPDC2, NARF, PIGQ, NACA, TSPAN13, PHLDA1, CD81,
CCNG1, VCP, RPL21, NDRG2, RBM20, RPL13, VASP, MAT2A, PSMB7, RABAC1, COX8BP, PFKM, APLP2, HSPB7, TSEN34, KCNIP2, RPS25, NRAP, EIF4G2, VIM, RPS8, PYGB, PRKAR1A, HNRNPU, TLE5,
CAV1, LAPTM4A, RACK1, HNRNPUL1, NUDT3, RASL11B, GDI2, MTUS1, NDUFA12, NEDD8, PINK1, ISCU, RRAD, CALM1, XIST, RPL7A, CTNNB1, EIF3F, PYGM, MGST3, CLIC5, PAIP2, CST3, PSMB4, PMPCB,
LCLAT1, NENF, RPS11, MYBPC3, HMGB1, UQCRH, SELENOW, NDFIP1, MFN2, LTBP4, HSPB8, YBX3, ACTB, JPH2, SAR1B, ACOX1, RAC1, HADHA, IDH2, TIMM10, PTMA, DYNC1LI1, CD200, CLTC, SORD,
CFL2, TMED2, PPIA, TNNC1, RPL22, DBP, LDHB, GPSM1, LRPPRC, PACSIN2, PPP1CB, CSDE1, MRPS34, AQP1, IL10RB, IFITM2, PARM1, PRKACA, CFL1, MRPL14, DYNLL2, BSG, ATP1B1, ATP5IF1, PRPF19,
COXFA4, MRPL12, MID1IP1, COX17, RPS13, TMEM256, ELOB, NPPB, RPL32, ADPRHL1, GNG11, NFU1, CCT6A, CDC42EP3, S100A1, ATP5MK, MYOM2, CAT, CANX, CPT1B, MYLK3, PPP2R1A, PFN1, TMCO1, IFNGR2,
KLF2, LBH, BCAM, YWHAH, SMYD1, MRPL23, INPP5A, CD34, RPS19, MYOM1, CAPZA2, RPL36A, PDCD5, RPL19, ETFB, ETS1, RPL6, LAMP2, SYNPO2L, ADIPOR1, MYADM, DUSP1, TCAP, APLNR, GJA1,
MORF4L1, RPL17, SORBS2, RHOB, SRSF5, EEF1A2, MYOCD, AMFR, EIF4A1, RPL35, NDUFA5, SRL, RPS21, RPL4, RPS5, NDUFC1, TPI1, NR1D2, MLF1, ALDOA, WNK1, LMOD3, FSTL1, RPL27, PKIG,
RWDD4, LAMTOR1, RPL13A, PPP1R3C, LDB3, SVIL, DES, DSP, RPL22L1, FHL1, CRIP2, TMEM38A, MFAP4, NDUFA2, EHD4, OBSCN, SOX4, DNAJB9, MYL12A, PXDN, CAVIN2, COL3A1, TMSB10, UQCR11, PABPC4,
SLC16A1, NRP1, MAP7D1, SMPX, RPS15A, ECHS1, COX6A2, RGS5, PLXND1, MGP, COL6A3, HNRNPK, CTSD, RPL3, PERP, OSBPL8, NDUFB2, BAG3, CLIC4, SERPINH1, SOD1, CNBP, MITF, RPL41, MRFAP1,
MYH7, YWHAG, TUBA1B, SP3, CTNNA1, QRICH1, MRPS28, TMEM88, ACTG1, HK1, RPL36, RHOA, SLC2A4, PSMB10, WDR1, GSTO1, NDUFA8, DCTN2, C1QTNF9, PSMB2, NDUFA3, PKP2, H1-0, MLIP, CYB5A,
COX14, EGR1, ATP5PO, MICU2, TRIM63, CD36, GPC1, SLC6A8, CNIH1, GCSH, RPS15, CTDSP1, UQCRC1, DDX3X, GABARAP, LYNX1, TUBA4A, ATP1A2

Experiment: PITX2 KO MOUSE GSE50399 CREEDSID GENE 3059 DOWN
